Choroid Presents Secretory Neuroprotection GSE137619 1
Homo sapiens, Enrichr library RNAseq Automatic GEO Signatures Human

Study: GSE137619
Set type: genes differentially expressed between conditions of a GEO RNA-seq study

Up-regulated or higher (250):
A4GALT AC241585.1 ADAMTS1 ADAMTS7 ADGRG1 ADM AEBP1 AGFG2 AGO2 AKAP12 ANKRD33B ANXA13 ARHGAP26 ARHGEF5 ARL4D ARL5B ATF4 ATP1B3 ATP6V1C2 B4GALT5 BACH1 BCL6 BCL9L BRD4 BSPRY
BZW1P2 C17orf107 CASK CASP9 CBARP CCDC71L CCN1 CCNL1 CCR7 CD163 CDC37 CDC42EP5 CDC42SE1 CEACAM19 CEBPB CEBPD CERS6 CHIC2 CLIC4 COL27A1 COL4A1 COL7A1 CPN2 CTPS1 CWC25
CXCL8 DBF4 DCUN1D3 DDIT4 DDX21 DDX27 DDX39A DEFB1 DEPP1 DGKG DLL4 DNAJB5 DOCK6 DOCK9 DUS3L DUSP2 DUSP5 EDNRB EGR1 ELK1 ELL ELL2 ELOVL5 EMP1 EPOP
F2RL3 F3 FAM9C FHL3 FKBP14 FOXL1 FSTL3 FUT1 FYN GABRE GADD45B GNA15 GPR4 GPRC5A HAPLN3 HILPDA HIVEP2 HK2 HMOX1 HNRNPA0 HNRNPA2B1 HRH2 ID2 IER2 IGLV2-8
IL11 IL4R IL7R IRX2 ITGA10 ITM2C JUNB KCNQ3 KDM6B KLF6 LBH LDHA LDLRAD3 LENG9 LOX LRCH2 LYVE1 MAFF MAGT1 MAP2K1 MAP3K5 MAP3K6 MAT2A MCL1 MFSD2B
MGP MIDN MIER2 MLKL MOB3C MT1X MTA2 MYBL1 MYC NCOA7 NFIL3 NFKBIA NFKBIB NID1 NPAS2 NPIPA7 OR2A9P P3H3 PCDH15 PCDHA11 PCDHB13 PCDHGA1 PCDHGA2 PCDHGA4 PDE4D
PDLIM1 PELI1 PFKFB4 PHLDA1 PIGA PMP22 PNRC1 PPIB PPP1R15B PPP1R3B PRDM15 PSMC1P1 PTPN12 PTPRE RAB13 RAB21 RAB27A RAD23B RASL11A RBM17 RBMS1 RBPJ RBPMS RELA RELT
REXO1 RHOB RND3 RNF175 RP11-211G3.2 RP11-315D13.1 RPL17-C18orf32 RPL7L1 RPS16P5 RTL8A RTL8C RUNX1 SBDSP1 SBNO2 SDE2 SEC61G SERPINE1 SH3GL1 SLC1A5 SLC2A3 SLC35F2 SLC35F4 SLC3A2 SLC4A7 SLCO4A1
SLED1 SMOX SNAI1 SNAPC1 SOCS3 SPHK1 SPRED3 SPRY2 SPRY4 SPSB1 SRSF12 SRSF7 ST3GAL5 STAT3 STC1 STC2 STK3 STOM TAF1D TAF8 TAMALIN TCAF2 TDRD9 TEAD4 THBS1
THUMPD2 TIPARP TMEM255B TMEM39A TNFRSF12A TNFRSF1A TPM3P9 TRAF1 TREML2 TRIB2 TRMT1 TSHZ3 TSPYL2 TUT7 U2AF1 UCP3 USP36 VPS37C YBX3 ZFP36 ZFP36L1 ZGLP1 ZNF395 ZNF442 ZNF654

Down-regulated or lower (250):
ENKUR, RP11-296A16.1, SPEF1, REEP1, STOML3, TIGD4, CXXC5, DYNC2H1, ODAD4, PIERCE2, KLHL41, KIF24, MSH5-SAPCD1, MGAM2, HERC5, DNAAF19, RABL2B, CFAP52, FSD1L, FRMPD2B, MED25, CFAP65, RSAD2, MROH7-TTC4, USP30,
FUZ, CD109, WDR93, BBS12, RABGAP1L, TEKT1, GPR75, NUDT6, STX2, CLASP2, SPATA17, CFAP47, CCDC60, PRR29, SNCA, OR7E38P, TMEM94, DNAAF2, SDK1, LRGUK, RP11-529A4.4, CDRT4, PHF7, ARSL, GRB14,
CCSAP, WNT9A, TTC23L, NHLRC4, UNC119B, DENND6B, AMIGO1, IQUB, IQCC, IRS4, ANKRD65, FSIP1, ANKRD18CP, ZFP90, NEK11, DNAH7, LRRC71, GABRA3, RIBC2, TUBA4B, CHDH, HLA-K, CACHD1, TAF7L, PCBD2,
CSRNP3, TRIM60P18, CADM2, SLC22A8, FZD8, TP73, ROPN1L, CCDC81, FBXL13, BAIAP3, SLC9C2, SEPTIN3, TMEM232, CDCA7, RP11-15K19.2, C7orf57, IRF6, CFAP53, TRPC6, STPG1, ZNF536, SYNJ2BP-COX16, FAM216B, DNAAF6, FAM187A,
TMPPE, GSTCD, ABCD2, RASSF6, NME7, C6orf163, CFAP77, TTC29, DENND2C, CLDN1, ERMP1, CFAP96, RABL2A, SLC38A3, SHROOM2, NAAA, KCTD2, WDR31, AP3M2, PMS2, PLCL1, LCA5, MPP2, CFAP107, KIAA0319,
CFAP58, TMEM86A, PTK2, VWA3B, DNAH10, RFX3, DNAI3, RAB11FIP4, FANK1, ZDBF2, TTLL1, TMEM67, AIF1L, FZD2, HERC6, PPIL6, AL592183.1, CCDC87, ATP5PBP5, DZIP3, CEP68, FHOD3, MARCHF10, TLCD1, ZMYND10,
PATZ1, SLC16A14, GTF2E1, NIM1K, CPEB1, DNAH2, C20orf96, WDR49, SLC16A12, CMPK2, SYTL2, CFAP206, CLXN, P2RX6, CLDN4, RIBC1, IFIT1, UBXN10, RSPH4A, MNS1, CYP4V2, CLBA1, ESRRG, CFAP73, GLS2,
BTN3A2, PLCH1, TCTN2, CIMIP5, RCAN3, KCNF1, CEP97, LLNLF-187D8.1, LGI4, CX3CR1, ZNF491, CEP126, CFAP299, ZNF662, WDR54, DNAAF8, HPS3, MOB3B, EPHA4, DZANK1, GEMIN8, KLHDC9, COBL, MITF, GPAT3,
CFAP61, LRTOMT, KCNN3, RSPH14, LRRC46, GDPD1, DISP1, CFAP57, IFT172, MRAP2, CAPS, MOK, ZKSCAN8P1, ZNF474, IFT27, DRC3, GIMAP6, CFAP221, TPPP, PASK, MX1, FBXL2, SPATA31H1, MBLAC2, HFE,
PRRT3, GAL3ST4, SOX9, CDHR3, COG6, RAB36, ZC2HC1A, CFAP263, BCAS1, EFHC1, EXPH5, IL17RB, TRIM32, SCAMP5, NFATC2, LRRC74B, ACCS, CC2D2A, FRMPD2, CIPC, SLC22A5, BMF, MAK, DNAH9, SOX2
